Organism: Homo sapiens
Source: Harmonizome dataset Tahoe Therapeutics Tahoe 100M Perturbation Atlas
Set type: drug perturbation
Association: gene-drug perturbation associations by differential expression of gene following drug perturbation
Measurement: gene expression by RNA-seq

Increased expression (100):
RPS6, RPS12, LRMDA, HSP90AB1, TF, SERPINE1, DDIT4, RPL37A, FTL, ROBO1, ENO1, HSP90AA1, CFB, RPS8, RPS3, HSPD1, RPL12, IGF2, ID2, GAPDH, APOA2, RPS19, MDM2, P4HA1, APOE,
ZNF292, SCD, ANKRD12, APOA1, PEG10, FGG, TNFAIP3, FBF1, RPL23, RBPJ, DTNA, BIRC3, FHIT, FHIP1A, RPL9, EFNA1, SLC41A2, AHSG, RPS2, KTN1, NUCKS1, FABP1, RPS17, RACK1, PPP4R2,
FGA, RPL34, BHLHE40, FGB, PRELID2, RPL35A, ELF3, PABPC1, RPL11, RPS29, RPL36, NFKBIA, RPL5, RPL26, FNDC3B, RB1CC1, KMT2E, MLLT10, RPS5, HELZ, RAD51B, GABBR1, NFATC2, WSB1, RPL7,
ARL6IP1, PLA2G2A, TOP2A, B2M, WWOX, EIF1, RAPGEF1, GRK3, RPS23, RPL30, RPL36A, SOD2, RPL31, SPTBN1, SLC11A2, RPL18, C3, ARID3A, SCAF11, ABCA5, APOH, RPS27A, PLIN2, SET, BNIP3

Decreased expression (100):
AKAP12, ITGA2, MT2A, FN1, TIMP1, PLCB1, SLC38A2, SERPINA1, EHBP1, MAML2, SAMD4A, ERRFI1, DCBLD2, GPC6, ELL2, FRMD5, ITGB1, RERE, IGFBP1, NKD1, SVIL, ASPH, NPAS2, EGR1, EPAS1,
TM4SF1, SPATS2L, BCL2L1, FMNL2, ITGA1, DNAH17, EXT1, MAGI2, FARP1, VCL, FAT1, ASAP2, PRAG1, ANKRD1, MCL1, CCL20, ITGAV, VMP1, LMCD1, RUNX1, HSP90B1, FAM107B, CRIM1, TMSB10, FAM135A,
GMDS, SMAD3, ATP10A, SERPINA3, TXNRD1, ABTB3, HMGA1, SNTB1, PAWR, IER3, ATXN1, DOCK4, FOXP1, RASGRF2, SPSB1, TBC1D8, TRIO, TPM4, ITGB5, EIF4G3, DOCK5, RAI14, CPEB4, UBASH3B, STK17A,
OSBPL10, IGF1R, ARHGAP9, MALT1, PRKCA, PITPNC1, CEMIP2, DST, ARHGEF18, RAPGEF5, PHF3, GK, DUSP6, MBNL2, PEG3, PERP, AGO2, SLC2A3, NHSL1, LOC112694756, FILIP1L, ZMYND8, ARPC2, NDRG1, ANO6

Gene list: Cobimetinib_HepG2/C3A
Cobimetinib perturbation in HepG2/C3A cell line (Tahoe Therapeutics)
